Organism: Homo sapiens
Source: Harmonizome dataset CM4AI KOLF21J CRISPRi Gene Perturbation Atlas
Set type: gene perturbation
Association: gene-gene perturbation associations by differential expression of gene A following perturbation of gene B
Measurement: gene expression by RNA-seq

Increased expression (209):
SLC5A8, IL1R1, PNPLA1, CMPK2, SLC6A13, ZPLD1, GREM1, SLC26A4, AKR1C2, SLC6A1, GDA, EDN1, LST1, CAPN14, MS4A4E, PCDH8, FAM81B, RTL9, ELOA2, HBZ, LOC112694756, WFDC11, PCDHGA12, HLA-DPA1, ACER1,
KISS1, SMLR1, GPR52, UCN, SPINK13, PPBP, HTR5A, ATOH1, SLC39A12, CPLX3, SFTPB, CELF6, PIWIL3, CD164, MGAM2, CACNG1, SELP, ADAMTSL5, ADH1A, BATF, PAX2, UCP1, CNTNAP4, GLYAT, HES3,
TTLL8, RIMBP3C, ZNF467, SLC28A2, PRSS41, TMEM176B, SPMIP1, RSPH4A, FOXC1, FOXC2, GATA5, CLEC6A, LTA, GPR85, PLEK2, SLC2A7, SLC2A5, FAM240A, LINC02560, CIMAP1C, GLYATL1B, TMEM270, MAB21L4, PLAAT4, ZAR1,
OPN4, CAPN8, ADIG, MAG, PCDHA7, CYP26C1, FPR2, MEP1A, SIX2, FOLR1, LRRD1, FCGR2B, ANXA10, ALG10B, SAA2, SBSN, ARMS2, PRR18, KLRF1, SLPI, CD79A, ARID3C, FBP2, AQP8, CPSF4L,
ERICH6B, AKNAD1, TRIM55, AGXT2, TEKT2, ITGA8, EBLN1, AKR1B15, KRT17, CPO, ERMN, CABP5, VHLL, VAX1, PRF1, A3GALT2, PLA1A, CFP, CDRT15L2, LMX1A, CLEC18B, C22orf31, DRC7, GOLGA8N, GOLGA8T,
RIIAD1, MZB1, MGP, RGS4, TEX12, PTPN20, ZNF273, CLEC9A, IP6K3, NCR3, LHX9, AKR7A3, PHACTR3, MT1A, HRG, MYH7B, KCNJ15, TMEM52B, MNX1, LPO, DNAH8, MMP12, MMEL1, SLX1B, DBH,
CHRNA10, KIAA1755, HSPB9, VTCN1, FOSB, PDCD10, DERL1, MYL4, NNMT, LYPD5, FCN3, MYO18A, HS3ST3A1, TUBGCP6, ZNF398, MT1G, SLC5A2, ZNF665, ICAM4, COL4A2, HSF2BP, PHLPP1, ABCA1, KLHL9, ESYT1,
FSCN3, S100A1, EPCIP, MCMBP, SLC22A16, ZWILCH, HERPUD2, PLGRKT, AIRIM, S100Z, ECI2, ANXA13, ENTREP2, NBPF9, RB1, HINT3, NCS1, IDH2, RBBP6, TRIM59, EFCAB8, PHLDB1, UBE2Q1, BLOC1S4, ARMC5,
DNAJB11, SORD, DNAJC25, MT1X, ZNF696, BIN3, PCDHGA5, PRKCG, MYO10

Decreased expression (115):
CC2D2B, HSD3B7, VWF, RAMACL, ARHGAP30, GRIN1, CST1, PDE7B, NME8, PRELP, HEATR9, FNDC8, FNDC1, SNTN, GPATCH11, PTPN7, NKPD1, CD300A, CD226, CYBA, OVCH1, ARSI, C11orf16, CD6, CNTFR,
TPPP3, PDCD1LG2, OTOF, PLCD4, MARCHF9, SERPINB4, SERPINB3, DUSP13B, MYH13, RNASE1, EMP1, C22orf42, C2CD4B, CHST5, C2CD4A, LOC107986837, CFHR3, CHRD, CAMKMT, SDHB, NPY, PLBD2, VCF2, ULK4, STX1A,
KLHL7, PHB2, ATP13A1, GIT1, ANK3, ADM5, MRAP2, SIRPA, DNAJB12, EPS15, INHA, CREM, MRPL42, PRKAR2A, METTL25B, TTC8, CDKN2AIP, SPON2, SLC8A3, NLGN3, CELF1, ZNF624, DDX10, MTERF3, TRA2A,
TGOLN2, RPL11, PDCD11, PIGL, FKBP1A, RNF123, ENPP5, RAB11B, KIF26A, RAG2, INCA1, SNCG, PHF12, RNF11, PCED1B, LDB3, FGF20, SRGAP2C, SOWAHD, SLC26A3, FOXJ1, FPGT, AGT, GABRR1, ZCCHC18,
AP2M1, ZNF414, CCDC59, HMGN1, MAST4, FAH, RDH5, ICA1, EXOSC8, RNF214, MTARC2, ZNF710, ABCC10, CLDND2, USP21

Gene set: POFUT2
protein O-fucosyltransferase 2. Fucose is typically found as a terminal modification of branched chain glycoconjugates, but it also exists in direct O-linkage to serine or threonine residues within cystine knot motifs in epidermal growth factor (EGF; MIM 131530)-like repeats or thrombospondin (THBS; see MIM 188060) type-1 repeats. POFUT2 is an O-fucosyltransferase that use THBS type-1 repeats as substrates (Luo et al., 2006 [PubMed 16464857]).[supplied by OMIM, Mar 2008] (NCBI Entrez Gene Database, 23275)
